# Leflunomide-60 mg/kg in Corn Oil-Rat-Bone marrow-1d

Organism: Rattus norvegicus
Source: Enrichr library DrugMatrix
Set type: genes differentially expressed in rat or human cells and tissues after a compound
Resource: https://ntp.niehs.nih.gov/drugmatrix/

Up-regulated or higher (308):
Ndufb8 Tmem134 Gtpbp2 Pcsk7 Trir Asns Gss Ikzf5 Pglyrp1 Atp5po Fabp4 Dlgap5 Cbx5 Serpini2 Or7a38e Psme4 Rgr Dusp2 Itgb2 Sp140 Creg1 RGD1561181 Pkd2 Adgre5 Prelid1
Mrps5 Tk1 Acp5 Cox7b Lilrb4 Alpk3 Cdc42 Sub1 Rec114 Rhoc Glmp Col9a2 Col1a1 Bsdc1 Mgat3 Psma5 Ctss Tle5 Cdkn3 Eif3h Mkrn1 Bpgm Rhog Gstp1 Alox5ap
Fcna Bloc1s2 Farsb Gatad2b Wdr45 Fmnl1 Vps36 H1f0 Map2k5 Mbd3 Slc6a18 Rps17 Hnrnpf Ccng1 Jkamp Bcas2 Prf1 Emc6 Cish Rrp7a Msrb1 Cotl1 Kmt5c Otud3 Gsta2
Apoe Vcam1 Tmbim6 Rpl21 H2ax Mgat1 Bsg Zfp36 Cnpy3 Katnbl1 Cdh1 Prdx2 Entpd4 LOC685548 Vps29 Atp1a3 Cd320 Ccl6 Hemgn RT1-Da Rraga Bach1 Prg2 Rpl29 Prpsap2
Selenop Mdc1 Trappc1 Atp6v1c1 Gpc1 Psmd11 Pcyt1a Thpol1 Rnf10 Snx3 Rnf26 Bnip3l Ndufb10 Cd36 Psmc1 Ndufb11 Dhrs1 Tubb4b RT1-DMb Dpf1 C5ar1 Sdhb Acyp1 Pnrc2 Fam89b
Slc14a1 Wbp2 Psme1 Orm1 Isca1 Clybl Csde1 Psmd13 Smco4 Pcolce C1qb Eif3g Chrna1 Slpi Cops6 Ppp3ca Fth1 Cox7a2l Or1e35b Ibsp Cd74 Nedd8 Dohh Ppp1cc Comp
Spc24 G6pd Sars1 Dynll1 Rai14 Ccr5 Fn3k Zranb3 Chd3 Adam10 Irf7 Khk Gadd45gip1 Vamp2 Uqcrc2 Tpsb2 Psmb10 Atp5pb Npc2 Smpd1 Gpnmb Mov10 Mgst1 Ptp4a3 Setd1a
Mrpl18 Capn15 Hmgb2 Kel Capn9 Clp1 Adra1b Hmox1 Nprl3 Slc3a2 Kansl2 Slc7a9 Stmp1 Brd2 Gpsm3 Pgam1 Aif1 Fech Apoa1 Cd53 Ier2 Maf1 Carhsp1 Arhgap45 Pik3cd
Ywhag Rps19 Adprs Isca2 Spp1 Cxhxorf38 Ghdc Mob1a Grn Coa5 Scoc LOC100910973 Alad Cdr2 Tnf Serpina3m Rapsn Zfp36l2 H2az2 Arhgdib Tmcc2 Selenow Idh3g Rps20 Selenbp1
Pcna Ddx27 Tnc Dhrs11 Lsp1 Id3 Ypel3 Dnase1l3 Cd47 Micos10 Deaf1 Ucp2 Fbxo7 Rnf187 Sparc Pld2 Pts Stat2 Cdca8 Lrba Padi3 Smad5 Plac8 Cavin3 Mmp14
Dennd4b Vps51 Phospho1 Tnfsf12 Acta2 Dapk1 Txnip Gda Id1 Prdx4 Polr2c Calm3 Ccn2 Fcgrt Itm2c C1qc Lrg1 Psmb3 Ca2 Echdc2 Slc7a7 C1qa Hp Rpl39 Rheb
Kmt2b Limd2 Prdx1 Stx1b HIST1H4B Fmc1 Fcf1 Tpt1 Nap1l4 Pgghg Zfp36l1 Mpp1 Gadd45a Rps5 Emb Lamtor1 Taldo1 Kcna2 Cd63 Pklr Rps10 Alas2 Slc48a1 Usp2 Col10a1
Jun Tmem176a Hal Asic3 Iqgap3 Col5a1 Rabl6 Exoc3l4

Down-regulated or lower (292):
Eef1b2, Npy, Tpm4, Anp32e, Chchd3, Spcs3, Wdr13, Spop, Hspa8, Os9, Pitpnb, Adora3, Nop58, Commd8, Ifngr1, Serf2, Eif2s2, Ldhal1, Septin5, Haus7, Vwf, Atp2b1, Ddx54, Hopx, Sltm,
Hmgn3, Tardbp, Xpo7, Ube2j2, Xpo1, Rbm10, Nup210, Dync1i2, Pabir1, Tfrc, Irf9, Babam2, Gemin2, Rfc3, Tbce, Rnaset2, Tmed9, Trim27, Cndp1, Cavin2, Psme2, Cdc50a, Irak1, Krcc1, Uso1,
Sfpq, Sod2, Etnk1, Cdc45, RGD1563521, Hmga2, Dnmt1, Mpnd, Atp6ap2, Stk10, Tln1, Baz1a, Rbm3, Rpl10, Rbpms2, Ncapd2, Atp5f1a, Bzw2, Tuba1b, Incenp, Csrp1, Ewsr1, Sf3b3, Hnrnpk, Zfand6,
Hrg, Fem1b, Ddx39a, Pcbp1, Acsl3, Mif, Lcn2, Ptcd3, Tagln2, Sec23b, Nxt1, Glul, Mta2, Sft2d1, Arhgap11a, Ubr7, Atg12, Hnrnpu, Cnot9, Nnt, Top1, Sertad2, Hadhb, Msh2, Trappc13,
Fhl1, S100a4, Ccna2, Anapc4, Fam120a, Mthfd2, Fgf9, Anxa1, Macroh2a1, Eif5b-ps1, Pgk1, Akt1, Pon2, Guk1, Clta, Rps3a, Gripap1, Cdipt, Lcp1, Adrb2, Rnps1, Tcp1, Ran, Rmi1, Cxcl12,
Rpl6, Nup107, B3GNT1, Fbxw5, Txn1, Prps1, Myo9b, Rpia, HIAT1, Atp5mc1, LOC690109, Syvn1, Ankrd13c, Lyz2, Snx5, Ip6k1, Swi5, Rbm8a, Pacc1, LOC366772, Tfam, Ywhah, Cggbp1, Nap1l1, Immt,
Myh9, Tacr1, Tnfsf13, Cfap20, Skap2, Cops4, Ldha, Mki67, Arrb2, Sdcbp, Lyar, Stmn1, Papss1, Furin, Rpl32, Mcm5, Cnppd1, Cox5a, Nedd4l, Hmgn1, Fgl2, Etf1, Gclc, Wdr1, Klc1,
Ssx2ip, Mier1, Fam111a, Akr1a1, Dnajc9, Hspa5, Ube2b, Ankrd10, Hk1, Pecr, Use1, Cpeb4, Actl6a, Hnrnpm, Zc3h15-ps3, Phb2, Gmfg, Rbbp7, Fcnb, Arl6ip5, Pck2, Gpat4, Rps11, Hspe1, Ilk,
Mtarc2, Uba2, Igfbp5, Hmgb1, Cnot10, Ahcy, Pdlim1, Rpsa, Tmem14c, Gusb, Vim, Eif4a1, Tsc22d4, Haus4, Brd7, Glod5, Snw1, Abcf1, Dstn, Sec11a, Dek, Rab6a, Lgalsl, Son, Snrpel1,
Slc30a9, Nup93, Usp32, Cdca4, Vdac3, F5, Msl2, Mcm4, Cr1l, Rasa3, Mrto4, Pnp, Rack1, Rbis, Cic, Atp5mc3, Lig1, Cbln2, Cfl1, Gp5, Selenof, Memo1, Lig4, Diaph1, Cdv3l1,
Rps15, Nfe2, Sh3bgrl3, Fbl, Flna, Ptpn11, Otud4, Fam174a, Rps8, Pmpca, Rsl1d1, Fermt3, Copb2, Ssr2, Ybx3, Fen1, Tmed2, C1qbp, Stt3b, Dalrd3, Clk3, Hnrnpa1, Lsm5, Srgn, Psmd2,
Urod, Prr13, Eif5, Snrpb, Uhrf2, Dus1l, Brox, Tyrobp, Lgals3, Rpl23, Rps6, Akap17a, Ptpn6, Nme2, Ap1s2, Hipk1, Popdc2
